ABCB9
Homo sapiens, Harmonizome dataset LINCS L1000 CMAP CRISPR Knockout Consensus Signatures

ATP-binding cassette, sub-family B (MDR/TAP), member 9. The membrane-associated protein encoded by this gene is a member of the superfamily of ATP-binding cassette (ABC) transporters. ABC proteins transport various molecules across extra- and intra-cellular membranes. ABC genes are divided into seven distinct subfamilies (ABC1, MDR/TAP, MRP, ALD, OABP, GCN20, White). This protein is a member of the MDR/TAP subfamily. Members of the MDR/TAP subfamily are involved in multidrug resistance as well as antigen presentation. This family member functions in the translocation of peptides from the cytosol into the lysosomal lumen. Alternative splicing of this gene results in distinct isoforms which are likely to have different substrate specificities. [provided by RefSeq, Jul 2011] (NCBI Entrez Gene Database, 23457)

Link: https://ncbi.nlm.nih.gov/gene/23457
Set type: gene perturbation
Association: gene-gene associations by differential expression of gene A following perturbation of gene B
Measurement: gene expression by L1000 assay

Increased expression (249):
LTF, GABRP, COG7, XIC, SLPI, AKAP12, ANXA1, FXYD3, EGR2, MMP7, MSMB, ADO, IRS2, CLDN10, LCN2, S100P, TNFSF10, DLK1, MUC5B, MYBPC1, SCGB2A1, FXYD5, TNFAIP2, ATF3, FABP7,
GYPC, CHI3L2, PRKCA, MUC16, MEIS2, PSMB8, TNNT1, PTGER4, PEG3, TNFAIP3, ID3, C5AR1, RNF167, PROM1, FOXG1, MAGEA3, CDK14, NLRP2, TGM2, GPRC5A, MLPH, PTN, ISLR, SLC2A10, S100A9,
KYNU, TRIB2, PSAP, DHRS2, CYP1B1, CD59, OPTN, KRT7, MDK, MYO1C, PDZD2, TCTA, KDELR3, GPR137B, MAL, PLAUR, PDE4A, IKBKE, GPRC5B, GABARAPL1, S100A8, RFC2, H2BC5, RASGRP1, ADD3,
CCL5, NCALD, COCH, ROBO1, IFIH1, HEY1, BCL2A1, TOX, PADI2, DRC9, CSRP3, ACTA2, S100A7, TTN, PHLDA1, BHLHE41, ETHE1, SERPINB2, RRAGD, GPM6B, UCHL1, PAPSS2, MUC5AC, CRABP1, FOXC1,
GSDME, PSMB9, SFRP4, KRT15, ANXA11, ANO1, CFB, CLIP2, MME, EYA2, BASP1, IRF1, CXCL8, RARRES1, JUNB, CYP24A1, FOXO1, NCF2, RIPK2, RGCC, TWIST1, B4GALT5, RELB, SYT17, FCN1,
HTRA1, SOD2, PNMA2, ERAP2, ARPC1B, USP18, BIRC3, CA8, ID1, PSCA, ATF4, UBE2L6, NEBL, ITGAM, NANS, CHP1, MAFF, KMO, RGS4, NAMPT, ASXL2, SOBP, LPAR6, PDE8B, LAMA4,
GBP2, PFKP, PDGFRA, ALOX5AP, IFI16, LETMD1, STEAP1, KRT13, PDE4B, CXCL3, ALDH1A2, PRAME, CXCL5, COL5A2, KCNN4, PEA15, TAGLN2, TRIP10, BRINP3, ANXA2, NUAK1, CTSD, TLE4, LCK, C3,
ALDH3B1, GJA1, TNNC1, KLK11, PACSIN2, FADD, CD70, IER5, ID4, EGFL6, RTP4, CST1, NCKAP1L, CP, LYPD1, HLA-DRB1, AKT3, TREM1, DMD, CYP4B1, CSRP2, KRT19, SLC2A3, YPEL5, CEACAM1,
IFITM1, DENND2B, WNT5A, AQP9, OGN, TARBP1, TSC22D1, DNAJC7, NR2F1, SRD5A1, JAK1, MB, CD14, SERPINA1, LDB2, BTN3A1, KLF2, SYNGR3, RSL1D1, GNG4, TUBB2A, SLC18A1, KRT81, ANXA6, DCN,
TARP, IL2RG, PDE4DIP, PPP1R15A, LY75, ISG15, FGG, PMP2, BLVRB, LAMP3, TMED9, FOSL2, IL1RN, ANXA2P2, ADA, FHOD3, IFITM3, TSPAN8, NOX4, PPM1H, TMOD1, CHST15, NAGK, SHFL

Decreased expression (250):
LSM5, CXCL14, MAP7, TNC, SELENOP, RGS5, ZBTB18, HOXC6, CCL19, ENPP2, MAOA, IMPA2, PLS3, LGALS4, GSTM3, CCL21, CHN2, ASPH, HOXC10, AQP3, AQP1, IGFBP5, DKFZP586I1420, RPS4Y1, REG3A,
AVL9, LAMP5, TMT1A, LORICRIN, REG1A, KRT2, RNASE1, DCLK1, ADGRG6, IRX5, FABP1, NETO2, SSBP2, TBL1XR1, REG1B, LRP8, CD36, CALML3, ATP5ME, S100A2, KDM5D, SFN, NINJ2, ADIRF, PLAAT3,
KRT10, CNPY3, ADGRF5, CASP2, FASN, PPP1R14B, AKR1C1, PTGDS, SKIC2, ARHGAP29, SNRPG, PCCB, CD320, TBC1D9, SLC20A1, DSG1, LYZ, SCGN, SPINK4, XPO7, SC5D, SLC3A1, DEGS1, DSC1, LDOC1,
GNG12, CXADR, HSPB1, PCLAF, CTSZ, SLC29A1, PFDN4, FOXF1, MAB21L2, ACKR1, LRP2, RAPGEF5, MAN2A1, UGT2B15, ETS2, TYROBP, NDUFB6, KRT6B, RCN2, SLCO3A1, RWDD1, PRDX2, MTUS1, PPA2, GGCT,
H2AZ2, TSC22D2, REV1, HEBP2, ELN, HMGB1, TGFBR3, TXN, CA2, GRB14, SRP9, MMP3, CBX3, SPON2, ZNF536, PRDX3, PLCB3, SFPQ, DEFA5, SNRPD1, FAM162A, CXCL9, SSX2IP, ATP5MG, CNOT7,
SLIRP, CIT, NDUFC1, FLRT3, LMO3, RUFY3, PHACTR2, APLP2, SNAP25, CLCA1, FST, HSPB8, PSMC6, COL17A1, ADCY9, PERP, TXNDC9, RAD21, CALD1, FKBP3, TXNIP, MTCL1, GNG11, FUT8, COXFA4,
CKAP2, COBLL1, CAPZA2, KRT1, LIMCH1, KRT20, EVA1B, HBB, DMBT1, DHCR24, HMGB3, MED28, APOM, CCNE2, MUC2, MYH11, TACC3, PMF1, WSB1, OLFM1, SCRG1, LCE2B, EEF1E1, AGTR1, ATP5F1D,
SPRR1B, F13A1, HELLS, ATP5F1E, MGP, CD209, GBE1, CYFIP2, GAS6, EGLN3, CLEC3B, PCK1, RABEP2, RBM26, PMP22, DEFA6, SELENOW, WWC3, RAMP3, SPINT2, PDIA4, ITGA7, C1D, RAB38, IL6R,
THOC7, SEC61G, FAM13A, ABCB1, SNRPE, TPRKB, PDGFD, KLF13, HOMER2, C4BPB, AMD1, PDCD4, SCAF4, EIF1AY, ADCY1, ZNF160, LRRC40, FNDC3A, DDX3Y, SEC23A, COXFA4L2, P4HB, HNRNPR, AKR1C3, SLC39A6,
CDK2AP1, PDE1A, TMEM14B, PRKDC, PRKCZ, SFTPC, TMEM126B, AGRN, CYP2B6, CALCA, MBL2, TMX1, SRSF10, FKBP5, ZDHHC6, STAG2, VDAC1, P2RY14, SDC2, NPM3, THOC2, RSL24D1, GREM1, UCHL3, VBP1
